MGS427 Human fetal FACS purified primary cells skeletal muscle precursor v CD34 pos GSE44227
Homo sapiens, Enrichr library SysMyo Muscle Gene Sets

Study: GSE44227
Set type: genes differentially expressed in disease samples or models against controls
Resource: http://sys-myo.rhcloud.com/

Up-regulated or higher (91):
ACOT7 ACTC1 ACTN2 AFAP1L2 ALDOA ANKRD13A AP1S2 B3GNT5 BEX2 BNC1 CAP2 CAV3 CAVIN2 CD82 CDH13 CDH15 CHD7 CHRNA1 CHRNB1 CRYAB CUX1 DAG1 DDAH1 DEPDC7 DUSP10
DYNLT3 EPDR1 FITM1 FOXO6 FXR1 GATM HDAC1 HJV IGSF1 ITGA7 JSRP1 KCNN3 KLHL41 LAMA5 LIX1 MAEL MCAM MCM7 MEGF10 MICAL1 MSTN MYF5 MYF6 MYOD1 MYOG
NEDD4L ODC1 OLFML2A OLFML2B PAX7 PDLIM3 PLXNA2 POPDC1 POPDC3 POU4F1 PRKX PROM1 PROX1 PRUNE2 RAI2 RAPSN RBM24 RP11-766F14.2 RRAS2 RYR3 SGCA SHD SLAIN1 SLC16A10 SLC27A6
SPATS2L STK17B SYNPO2L SYTL2 TEAD4 TFDP2 TMEM255A TP53INP2 TRIM55 TRIM72 TSPAN12 TSPAN15 TUBB2B UNC45B VGLL2 ZBTB18
